# BRD-K86797399_pracinostat_MCF7_24_h_3.33_um

Organism: Homo sapiens
Source: Harmonizome dataset LINCS L1000 CMAP Signatures of Differentially Expressed Genes for Small Molecules
Set type: small molecule perturbation
Association: gene-small molecule associations by differential expression of gene following small molecule perturbation
Measurement: gene expression by L1000 assay

Increased expression (204):
MGST3, ID3, FBLN5, NPC1, GSTA4, TPP1, NDRG3, PRDX1, EPHX1, ADAM9, TRAK2, GABARAPL2, MAN2B1, LAMA5, LGALS1, FN1, TCF7L2, SC5D, TIMP1, TUBB2B, CORO1C, GRN, ZBTB18, SKIC2, GADD45B,
GLRX, ASMTL, SLC30A1, POR, EXOSC4, ZNF277, IFI6, PALLD, CFD, CEACAM1, RHOB, MEIS1, TNS1, DDIT4, CTSA, ACAA1, CD9, FTH1, SQSTM1, LIMCH1, TXNRD1, MXI1, ATP6V0E2, RRAS, CDK5,
RHOF, IFI27, AIF1, NEU1, MVP, PBXIP1, TFPI, ANK2, SPTSSA, BSG, GM2A, IDH1, 1060P11.3, INSR, SLC67A1, SERINC3, EGR1, CEMIP2, GULP1, NRN1, SLC7A7, SFXN3, B4GALT5, STX1A, SCD,
DNAJB2, SNX2, CDKN1C, WLS, MCOLN1, ZMAT3, LPCAT1, TCTA, STAT1, ZNF281, KIF5C, NEDD9, TNFSF10, BST2, NME7, ATP2B4, ARHGEF18, GSTP1, EIF1AY, RNF114, RNASE1, RNASE2, PIH1D1, EFEMP1, AHCYL1,
H1-2, SCPEP1, MICAL1, FBXO2, AQP3, BNIP3L, TFE3, RPS4Y1, FOLR1, CIB1, ALDOC, IFT57, MT1H, IFI30, MT1G, ENO2, CYB5A, NPC2, WDTC1, PNMA1, RIOK3, FADS1, CPM, TSPAN3, SNN,
HSD17B11, INSIG1, GSTM3, FLNA, HDAC5, ARHGAP29, MAPT, RDH11, ISG15, CCNB1IP1, DMXL2, ADGRE5, JAG1, ABCA7, FAM117A, ADA, PLA2G15, RTN2, BTG1, FUCA1, PSAP, HMOX1, RTN3, HDAC1, MT1X,
GPM6A, STAR, TKTL1, UCP2, EFNA1, IGF2BP3, SIX1, PLAAT3, PTGDS, PRSS8, NDRG1, MT2A, NCAM1, DNAJC6, CASP7, DDX3Y, MID1, AKAP12, STOM, CHST12, CD55, RUNX3, RNASE3, PEG10, CORO1A,
SAT1, SRGN, SLC6A8, GNS, IDS, CDIPT, S100A4, RABGAP1L, CCL5, GRK5, GNAI2, NBPF10, TAX1BP1, QPRT, SOX2, CLIC5, CYFIP2, RAB29, SOBP, FOXO4, MIR22HG, GSN, CKB, MLLT11, PCSK1N,
PLIN2, PAPSS2, CHSY1, SCGB1A1

Decreased expression (162):
CD36, XBP1, IFI16, SERHL2, TOP2A, HERPUD1, SPRR1A, UBA6, SPRR1B, ENPP2, HSPA8, ALDH5A1, BTG3, IGL, WTAP, KRT6B, SRSF2, TRIM29, IARS1, RAD51AP1, SPCS3, KLK10, PTGS1, PRSS23, MREG,
SLC25A15, MRPS35, JCHAIN, CCNA2, MZB1, IGFBP7, BCLAF1, SMC2, KRT5, ZWINT, HMMR, KRT14, PXDN, DSG3, SPINK1, EIF1, KRT13, AUTS2, LMNB1, ADI1, XIST, MCM4, THBS2, GJA1, POLE3,
ESR1, MTERF3, SPARC, KRT17, GRWD1, TYMS, PDLIM1, EIF5A, MAD2L1, NBN, TPBG, SRM, PTBP3, TIPIN, TM4SF1, DCK, MYBL1, PYROXD1, MYO5C, MUC5AC, TNFAIP6, ATF5, KIF11, IGLV3-19, HPGD,
PHF11, C2CD5, SERPINA1, MCM3, IL1RN, TEX10, BHLHE41, ECPAS, KANK1, MXRA5, KRT16, CD34, ALDH3B2, PAICS, SFRP1, CDS1, C1QBP, MCCC2, CCNE2, SRSF1, SPDEF, TACSTD2, RAD23B, SREK1, SRSF7,
ANXA1, ANP32B, TFF1, RGS5, AZGP1, TNFRSF17, PPIF, FHL1, ACAT2, PCLAF, CD58, FANCL, RPL10, GATA3, KLK5, TLCD3A, HMGB2, FKBP11, CRELD2, NFKB1, MRPL15, NIBAN1, ISOC1, DUT, AK4,
VRK2, EIF5, ARHGDIA, TMPO, NMU, IGHM, BDH1, IFRD2, TSKU, PLK1, SPRR3, UBE2J1, DUOX2, FABP5, PDLIM4, JUP, RFC3, FOXM1, DPH2, GINS2, MCM5, GART, DDX21, HOXB2, GPX2,
FGFBP1, CKAP4, TRIP13, UGT2B28, PCNA, PCBD1, SPR, MAFF, SPON2, CD200, GABRP, CCND1
